CPC008 PC3 6H-BRD-K01896723-10.0
Homo sapiens, Enrichr library LINCS L1000 Chem Pert

Set type: genes differentially expressed after treatment with a drug or compound
Resource: https://clue.io/

Up-regulated or higher (38):
ADCY9 ANGEL2 AOX1 ASB4 ATOSB BMAL1 CBLL1 CLDN18 COCH CPA2 DICER1 DR1 DRD1 DYNC1LI2 EID1 GNG5 GPRASP3 IER3IP1 IFNA2 IGF2R IGFALS IL1R1 ITGA2 ITGA2B ITGB4
LHCGR LILRA5 MICOS10P1 NR4A3 PDE4DIP PHC1 PHKB PPP2R5D PROM1 RAD50 SHTN1 TAF1A TGM2

Down-regulated or lower (75):
- ABCF1 (ATP binding cassette subfamily F member 1)
- AMACR (alpha-methylacyl-CoA racemase)
- ANGPTL2 (angiopoietin like 2)
- ANXA4 (annexin A4)
- AQP1 (aquaporin 1 (Colton blood group))
- ARHGAP44 (Rho GTPase activating protein 44)
- ASPH (aspartate beta-hydroxylase)
- ATP8B4 (ATPase phospholipid transporting 8B4 (putative))
- AURKA (aurora kinase A)
- B3GALNT1 (beta-1,3-N-acetylgalactosaminyltransferase 1 (Globoside blood group))
- BMP15 (bone morphogenetic protein 15)
- BNIP3L (BCL2 interacting protein 3 like)
- BSPRY (B-box and SPRY domain containing)
- CAPRIN1 (cell cycle associated protein 1)
- CASP3 (caspase 3)
- CCN2 (cellular communication network factor 2)
- CCND3 (cyclin D3)
- CENPC (centromere protein C)
- COPS7A (COP9 signalosome subunit 7A)
- CTRL (chymotrypsin like)
- CYLD (CYLD lysine 63 deubiquitinase)
- CYP27B1 (cytochrome P450 family 27 subfamily B member 1)
- DAXX (death domain associated protein)
- DDX4 (DEAD-box helicase 4)
- DENND1C (DENN domain containing 1C)
- DICER1 (dicer 1, ribonuclease III)
- DMAC2L (distal membrane arm assembly component 2 like)
- DMP1 (dentin matrix acidic phosphoprotein 1)
- DR1 (down-regulator of transcription 1)
- ECI2 (enoyl-CoA delta isomerase 2)
- ELAC1 (elaC ribonuclease Z 1)
- EML3 (EMAP like 3)
- FDFT1 (farnesyl-diphosphate farnesyltransferase 1)
- FLAD1 (flavin adenine dinucleotide synthetase 1)
- FLNB (filamin B)
- FN1 (fibronectin 1)
- FNBP1 (formin binding protein 1)
- GLRA3 (glycine receptor alpha 3)
- GOLGA2 (golgin A2)
- GSK3A (glycogen synthase kinase 3 alpha)
- GUCA1A (guanylate cyclase activator 1A)
- HDGFL3 (HDGF like 3)
- HEG1 (heart development protein with EGF like domains 1)
- HFE (homeostatic iron regulator)
- HLA-B (major histocompatibility complex, class I, B)
- HOXA2 (homeobox A2)
- HSP90B1 (heat shock protein 90 beta family member 1)
- HSPH1 (heat shock protein family H (Hsp110) member 1)
- IGHM (immunoglobulin heavy constant mu)
- IPO9 (importin 9)
- JMJD6 (jumonji domain containing 6, arginine demethylase and lysine hydroxylase)
- JPT2 (Jupiter microtubule associated homolog 2)
- KIF14 (kinesin family member 14)
- KLF9 (KLF transcription factor 9)
- KLHL21 (kelch like family member 21)
- LYRM1 (LYR motif containing 1)
- MVB12B (multivesicular body subunit 12B)
- NOP16 (NOP16 nucleolar protein)
- NOSIP (nitric oxide synthase interacting protein)
- NREP (neuronal regeneration related protein)
- PHGDH (phosphoglycerate dehydrogenase)
- RAB3GAP1 (RAB3 GTPase activating protein catalytic subunit 1)
- RAC2 (Rac family small GTPase 2)
- RAD51C (RAD51 paralog C)
- REG1CP (regenerating family member 1 gamma, pseudogene)
- RHOV (ras homolog family member V)
- S100A13 (S100 calcium binding protein A13)
- SH3BP5 (SH3 domain binding protein 5)
- SKIC2 (SKI2 subunit of superkiller complex)
- SORBS3 (sorbin and SH3 domain containing 3)
- SOX11 (SRY-box transcription factor 11)
- STAT5B (signal transducer and activator of transcription 5B)
- TMCO1 (transmembrane and coiled-coil domains 1)
- TP53BP1 (tumor protein p53 binding protein 1)
- ZNF586 (zinc finger protein 586)
